CRCGN015_MCF10A_48H:J18
Homo sapiens, Harmonizome dataset Carcinogenome Chemical Perturbation Carcinogenicity Signatures

n-(1-naphthyl)ethylenediamine.2hcl 11.22 um perturbation at 48 h in MCF10A (Carcinogenome)

Set type: small molecule perturbation
Association: gene-small molecule perturbation associations by differential expression of gene following small molecule perturbation
Measurement: gene expression by L1000 assay

Increased expression (12):
ABL1 SSBP2 DCUN1D4 SIRT3 PPWD1 ERGIC2 ABCA8 TBC1D19 PSME3IP1 LGMN HLA-DOB RDH5

Decreased expression (17):
- PPIC (peptidylprolyl isomerase C)
- PPP2R5E (protein phosphatase 2 regulatory subunit B'epsilon)
- ENOPH1 (enolase-phosphatase 1)
- ANXA3 (annexin A3)
- MSMO1 (methylsterol monooxygenase 1)
- VDAC1 (voltage dependent anion channel 1)
- S100A8 (S100 calcium binding protein A8)
- PSMD10 (proteasome 26S subunit, non-ATPase 10)
- JMJD6 (jumonji domain containing 6, arginine demethylase and lysine hydroxylase)
- NKRF (NFKB repressing factor)
- YARS1 (tyrosyl-tRNA synthetase 1)
- MALT1 (MALT1 paracaspase)
- PLK2 (polo like kinase 2)
- TTLL12 (tubulin tyrosine ligase like 12)
- YRDC (yrdC N6-threonylcarbamoyltransferase domain containing)
- RNF113A (ring finger protein 113A)
- PFKP (phosphofructokinase, platelet)
